# CPC009 VCAP 24H-vu0365118-1-10.0

Organism: Homo sapiens
Source: Enrichr library LINCS L1000 Chem Pert
Set type: genes differentially expressed after treatment with a drug or compound
Resource: https://clue.io/

Up-regulated or higher (78):
- ARHGEF40 (Rho guanine nucleotide exchange factor 40)
- HROB (homologous recombination factor with OB-fold)
- FAM120A (family with sequence similarity 120 member A)
- GUCA2B (guanylate cyclase activator 2B)
- GPX3 (glutathione peroxidase 3)
- DDR2 (discoidin domain receptor tyrosine kinase 2)
- BTN3A1 (butyrophilin subfamily 3 member A1)
- LYRM1 (LYR motif containing 1)
- RASGRF1 (Ras protein specific guanine nucleotide releasing factor 1)
- FRAT1 (FRAT regulator of Wnt signaling pathway 1)
- PSME2 (proteasome activator subunit 2)
- FRAT2 (FRAT regulator of Wnt signaling pathway 2)
- FUBP1 (far upstream element binding protein 1)
- BBX (BBX high mobility group box domain containing)
- RETREG2 (reticulophagy regulator family member 2)
- CNIH1 (cornichon family member 1)
- BET1 (Bet1 golgi vesicular membrane trafficking protein)
- AP3D1 (adaptor related protein complex 3 subunit delta 1)
- NSUN5P1 (NSUN5 pseudogene 1)
- PEA15 (proliferation and apoptosis adaptor protein 15)
- ARMC8 (armadillo repeat containing 8)
- APAF1 (apoptotic peptidase activating factor 1)
- TIMM17B (translocase of inner mitochondrial membrane 17B)
- CD84 (CD84 molecule)
- FERMT2 (FERM domain containing kindlin 2)
- AP3S2 (adaptor related protein complex 3 subunit sigma 2)
- ASB1 (ankyrin repeat and SOCS box containing 1)
- ACOT13 (acyl-CoA thioesterase 13)
- FGFR2 (fibroblast growth factor receptor 2)
- LOC100505650
- GPATCH3 (G-patch domain containing 3)
- CYP2D6 (cytochrome P450 family 2 subfamily D member 6 (gene/pseudogene))
- DEGS1 (delta 4-desaturase, sphingolipid 1)
- ATP5MJ (ATP synthase membrane subunit j)
- AGPAT4 (1-acylglycerol-3-phosphate O-acyltransferase 4)
- CCHCR1 (coiled-coil alpha-helical rod protein 1)
- CTDP1 (CTD phosphatase 1)
- GRK3 (G protein-coupled receptor kinase 3)
- ZC2HC1C (zinc finger C2HC-type containing 1C)
- KIFBP (kinesin family binding protein)
- APPBP2 (amyloid beta precursor protein binding protein 2)
- CIC (capicua transcriptional repressor)
- ANKRD36BP2 (ankyrin repeat domain 36B pseudogene 2)
- LAGE3 (L antigen family member 3)
- NQO2 (N-ribosyldihydronicotinamide:quinone dehydrogenase 2)
- ARHGAP25 (Rho GTPase activating protein 25)
- GTF2A1 (general transcription factor IIA subunit 1)
- ATG9A (autophagy related 9A)
- AJAP1 (adherens junctions associated protein 1)
- EIF3M (eukaryotic translation initiation factor 3 subunit M)
- CDKL5 (cyclin dependent kinase like 5)
- CD86 (CD86 molecule)
- WASHC3 (WASH complex subunit 3)
- TFDP1 (transcription factor Dp-1)
- GAPDH (glyceraldehyde-3-phosphate dehydrogenase)
- KDR (kinase insert domain receptor)
- GFI1B (growth factor independent 1B transcriptional repressor)
- LINC00574 (long independently transcribed non-coding RNA 574)
- CHIC2 (cysteine rich hydrophobic domain 2)
- HGF (hepatocyte growth factor)
- OXCT1 (3-oxoacid CoA-transferase 1)
- NTRK2 (neurotrophic receptor tyrosine kinase 2)
- ZNF586 (zinc finger protein 586)
- PRUNE1 (prune exopolyphosphatase 1)
- CLDN9 (claudin 9)
- ATXN2L (ataxin 2 like)
- ARHGDIB (Rho GDP dissociation inhibitor beta)
- C2CD2 (C2 calcium dependent domain containing 2)
- ELMO1 (engulfment and cell motility 1)
- SLC29A1 (solute carrier family 29 member 1 (Augustine blood group))
- CREB3L1 (cAMP responsive element binding protein 3 like 1)
- COL5A1 (collagen type V alpha 1 chain)
- CD47 (CD47 molecule)
- ADCY9 (adenylate cyclase 9)
- DAXX (death domain associated protein)
- ANKRD27 (ankyrin repeat domain 27)
- ESR1 (estrogen receptor 1)
- STAT5B (signal transducer and activator of transcription 5B)

Down-regulated or lower (24):
- APOC4 (apolipoprotein C4)
- ATOSB (atos homolog B)
- ATP6V1E1 (ATPase H+ transporting V1 subunit E1)
- BMAL1 (basic helix-loop-helix ARNT like 1)
- COL4A6 (collagen type IV alpha 6 chain)
- CORO1A (coronin 1A)
- CYP1A1 (cytochrome P450 family 1 subfamily A member 1)
- DPF2 (double PHD fingers 2)
- GIT2 (GIT ArfGAP 2)
- HBS1L (HBS1 like translational GTPase)
- ITGA5 (integrin subunit alpha 5)
- ITGA6 (integrin subunit alpha 6)
- KDELR2 (KDEL endoplasmic reticulum protein retention receptor 2)
- KIAA0509
- MOG (myelin oligodendrocyte glycoprotein)
- NFIB (nuclear factor I B)
- P2RY13 (purinergic receptor P2Y13)
- PPP1R7 (protein phosphatase 1 regulatory subunit 7)
- RASA1 (RAS p21 protein activator 1)
- SHTN1 (shootin 1)
- SMNDC1 (survival motor neuron domain containing 1)
- TAF6 (TATA-box binding protein associated factor 6)
- TCF21 (transcription factor 21)
- TRPM3 (transient receptor potential cation channel subfamily M member 3)
